Organism: Homo sapiens
Source: Enrichr library RNAseq Automatic GEO Signatures Human
Set type: genes differentially expressed between conditions of a GEO RNA-seq study

Up-regulated or higher (250):
ABCA1, ABCC1, ABTB2, AC093838.4, ADAR, ADIPOR1, AGO2, AMFR, ANKRD33B, AP3S1, ARHGEF28, ARL5B, ARRDC3, ARSB, ARSD, ATP11A, ATP9A, ATXN2L, B3GLCT, B4GALT1, BAAT, BRD2, BTBD18, CA12, CALU,
CASP3, CCNI, CCNY, CDH4, CDKN2C, CDS2, CHP1, CLTRN, CMPK2, CPNE2, CREB3L2, CRIM1, CRTAP, CTDSPL2, CTSB, CTSZ, CUX1, CXCR4, DDOST, DDX3X, DDX60L, DENND5A, DIDO1, DIP2B, DIP2C,
DSP, DTX3L, EEF1B2, EEF1G, EGFR, EIF3F, EIF3L, EMC1, ENPP1, EP300, EPAS1, EPC1, ERGIC3, EXT1, FAF2, FAM171A1, FAT1, FKBP9, FOSB, FRS2, FST, FUBP3, GALNT7, GINM1, GLG1,
GNAS, GNB1, GPCPD1, GREM1, GSK3B, HECW2, HERC5, HERC6, HIPK2, HIPK3, HNRNPL, HNRNPUL1, HUWE1, ICMT, IDS, IFIT1, IFIT2, IFIT3, IFIT5, IGF2R, IPO9, IRF1, IRF9, IRS2, ITM2B,
KIRREL1, KLHL5, LAMC1, LARP1, LATS2, LMTK2, LRRC75A, MAP2K4, MAP3K8, MB21D2, MCCC2, MDM2, MED12, METTL22, MSANTD3, MT-ATP6, MT-CO1, MT-CO2, MT-CO3, MT-CYB, MT-ND1, MT-ND2, MT-ND3, MT-ND4, MT-ND5,
MTARC1, MTATP6P1, MXD1, MXRA7, NCEH1, NCSTN, NDFIP1, NDFIP2, NEO1, NFKBIA, NFKBIZ, NOP56, NOTCH2, NPTN, NRP1, NSUN2, NTN4, OAS3, OLFML2A, PABPC1, PABPC4, PARP14, PDIA4, PDIA6, PLAUR,
PLOD2, PLSCR1, PMAIP1, POFUT1, PPP1R15A, PPP4R1, PREX1, PRPF8, PTGFRN, PTGS2, PTPRM, RAD54L2, RAF1, RAPH1, RFLNB, RICTOR, RIOK3, RNF10, RNF157, RNF213, RP11-468E2.4, RP11-572P18.1, RP11-611O2.3, RPL10, RPL11,
RPL12, RPL15, RPL21, RPL23A, RPL27, RPL27A, RPL30, RPL31, RPL32, RPL36A, RPL37, RPL37A, RPL39, RPL5, RPL9P8, RPS12, RPS13, RPS17, RPS18, RPS20, RPS23, RPS27, RPS29, RPS3A, RPS6,
RPSA, RUNX1, SAMD1, SDC4, SEL1L3, SHANK2, SIK3, SIPA1L2, SIRPA, SLC23A2, SLC71A1, SLC7A5, SP100, SP110, SPPL2A, SPPL3, SPRED2, SPRY2, STAT1, SUSD1, TBC1D8, TBX3, THBS1, TIMP2, TIPARP,
TLR3, TM9SF4, TMEM245, TMX1, TNFRSF10B, TNFRSF10D, TNFRSF11A, TNRC6C, TPT1, TRIM14, TRNP1, TSPAN3, TXNDC11, UBR4, ULBP3, USP18, VOPP1, WDR37, YBX1, YBX3, ZC3HAV1, ZDHHC4, ZFP36L2, ZNF503, ZNFX1

Down-regulated or lower (249):
AC011043.1, ACSS1, ACTR5, AGFG2, AHSA1, ALDH1A1, ALKBH2, ALPK2, AMER1, ARFGAP3, ARMCX3, ASPM, ATXN7L3B, BAG2, BBS10, BDNF, BLOC1S3, BOLA2, BRCA1, C1orf174, C5, C6orf47, CAPN10, CBX7, CCDC112,
CCDC121, CDC23, CDC26, CDPF1, CEBPG, CENPF, CENPI, CEP55, CETN3, CIAO3, CIPC, CMTR2, COA6, COA7, CREBZF, CSTF2T, CTC-435M10.3, DDX17, DGCR6, DHFR2, DNAJC7, DNLZ, DTX2, DUSP18, DUXAP9,
EIF5B, EPOR, FAM220A, FAM86C1P, FAM86EP, FAN1, FANCC, FASTKD1, FBXL2, FBXL4, FEM1B, FRAT2, GART, GFM2, GFOD2, GJA1, GNE, GOSR2, GPX8, HCN3, HEATR5A, HMGN4, HNRNPA2B1, HNRNPH1, HOMEZ,
HOXB6, HOXB7, HOXD8, HPS6, HSP90AA1, HSPD1, HYLS1, ID1, IDH1, IRS1, IVNS1ABP, JRKL, KBTBD3, KBTBD6, KCTD11, KIAA0513, KIAA1143, KLHL12, KLHL25, KLHL9, KNL1, KNSTRN, KRABD2, KRT10-AS1, LINC02210,
LINC02693, LRR1, LRRC20, LRRFIP1P1, LSM11, LYPD6, LYSMD1, LYSMD3, MAFK, MARS2, MDM4, MED20, MED21, MED22, MED7, METTL3, METTL4, MEX3A, MID1IP1, MIOS, MKKS, MPI, MRPL34, MRPL50, MRPS30,
MSANTD4, MSL1, MSL3B, MTERF2, MTNAP1, MTREX, NABP1, NANP, NARS1, NEU3, NIF3L1, NOL3, NUCLEOLIN, NUP37, NUP43, OGT, OTUD7B, OXLD1, OXSM, PEX13, PHF3, PIF1, PIGF, PLCXD1, PLPP6,
PNN, PNRC2, PPFIBP2, PPP1R3C, PRKAB2, PRMT5, PRP4K, PWWP2A, RAB29, RAB33B, RALGAPA2, RASSF1, RBM12B, RHOU, RND3, RP1-152L7.5, RP11-111K18.1, RP5-862P8.2, RPE, RUMY1, SDF2, SDHAF1, SEPHS2, SETD4, SGO2,
SIX5, SKIL, SLC35A1, SMCO4, SMIM3, SOCS6, SPECC1L, SPIN3, SRPK1, SS18L1, SSB, STAG3L1, SYTL4, TAF7, TARDBP, TARS1, TBC1D10A, TCHP, THOC1, THTPA, TIFA, TIMM10B, TIMM8A, TLCD4-RWDD3, TLCD5,
TOP2A, TRIM32, TRIM59, TSEN54, TYW2, UPF3B, UQCC4, USP27X, VAV3, VMP1, VSX1, WDCP, XRCC2, ZBTB21, ZBTB25, ZBTB26, ZBTB33, ZBTB40, ZFP14, ZFP62, ZFP90, ZNF114, ZNF12, ZNF121, ZNF146,
ZNF181, ZNF195, ZNF24, ZNF248, ZNF322, ZNF33A, ZNF33B, ZNF343, ZNF397, ZNF552, ZNF587B, ZNF605, ZNF678, ZNF680, ZNF696, ZNF74, ZNF749, ZNF75D, ZNF766, ZNF77, ZNF770, ZNF792, ZNF8, ZNF84

Gene set: Hsaec Virulent Strains Rift GSE102481 1
Study: GSE102481
